Organism: Homo sapiens
Source: Harmonizome dataset Tahoe Therapeutics Tahoe 100M Perturbation Atlas
Set type: drug perturbation
Association: gene-drug perturbation associations by differential expression of gene following drug perturbation
Measurement: gene expression by RNA-seq

Increased expression (100):
- SLIT2 (slit guidance ligand 2)
- SHROOM3 (shroom family member 3)
- CTNNA3 (catenin alpha 3)
- RAD51B (RAD51 paralog B)
- CTNNA2 (catenin alpha 2)
- IMMP2L (inner mitochondrial membrane peptidase subunit 2)
- ZFAND3 (zinc finger AN1-type containing 3)
- FAT1 (FAT atypical cadherin 1)
- OSBPL10 (oxysterol binding protein like 10)
- EEF2 (eukaryotic translation elongation factor 2)
- KLHL4 (kelch like family member 4)
- CMSS1 (cms1 ribosomal small subunit homolog)
- ERBB4 (erb-b2 receptor tyrosine kinase 4)
- TRIO (trio Rho guanine nucleotide exchange factor)
- ARHGAP32 (Rho GTPase activating protein 32)
- RAP1B (RAP1B, member of RAS oncogene family)
- HSPA8 (heat shock protein family A (Hsp70) member 8)
- HSPA9 (heat shock protein family A (Hsp70) member 9)
- AFG2A (AAA ATPase AFG2A)
- TTC28 (tetratricopeptide repeat domain 28)
- TUBB (tubulin beta class I)
- YBX1 (Y-box binding protein 1)
- EIF4B (eukaryotic translation initiation factor 4B)
- CARMIL1 (capping protein regulator and myosin 1 linker 1)
- FMNL2 (formin like 2)
- CDH18 (cadherin 18)
- SYNCRIP (synaptotagmin binding cytoplasmic RNA interacting protein)
- CHRM3 (cholinergic receptor muscarinic 3)
- SOX5 (SRY-box transcription factor 5)
- BACH2 (BACH transcriptional regulator 2)
- ANXA2 (annexin A2)
- RAPGEF2 (Rap guanine nucleotide exchange factor 2)
- EIF4G3 (eukaryotic translation initiation factor 4 gamma 3)
- RPLP2 (ribosomal protein lateral stalk subunit P2)
- MTHFD1L (methylenetetrahydrofolate dehydrogenase (NADP+ dependent) 1 like)
- YWHAE (tyrosine 3-monooxygenase/tryptophan 5-monooxygenase activation protein epsilon)
- RIMS2 (regulating synaptic membrane exocytosis 2)
- MLIP (muscular LMNA interacting protein)
- RHBDD1 (rhomboid domain containing 1)
- GRID2 (glutamate ionotropic receptor delta type subunit 2)
- HSPA5 (heat shock protein family A (Hsp70) member 5)
- MGA (MAX dimerization protein MGA)
- CSDE1 (cold shock domain containing E1)
- MTAP (methylthioadenosine phosphorylase)
- RANBP17 (RAN binding protein 17)
- SRRM2 (serine/arginine repetitive matrix 2)
- LYRM4 (LYR motif containing 4)
- KCNH5 (potassium voltage-gated channel subfamily H member 5)
- RPL3 (ribosomal protein L3)
- JUN (Jun proto-oncogene, AP-1 transcription factor subunit)
- NOP56 (NOP56 ribonucleoprotein)
- XRCC6 (X-ray repair cross complementing 6)
- THBS1 (thrombospondin 1)
- DNAH14 (dynein axonemal heavy chain 14)
- UBC (ubiquitin C)
- MYC (MYC proto-oncogene, bHLH transcription factor)
- GALNTL6 (polypeptide N-acetylgalactosaminyltransferase like 6)
- ZRANB3 (zinc finger RANBP2-type containing 3)
- NOLC1 (nucleolar and coiled-body phosphoprotein 1)
- ADGRA3 (adhesion G protein-coupled receptor A3)
- RPS10 (ribosomal protein S10)
- PTPRG (protein tyrosine phosphatase receptor type G)
- DHX9 (DExH-box helicase 9)
- LDLRAD3 (low density lipoprotein receptor class A domain containing 3)
- DENND1A (DENN domain containing 1A)
- NPM1 (nucleophosmin 1)
- PRKD3 (protein kinase D3)
- FLNA (filamin A)
- KLHL5 (kelch like family member 5)
- NAA15 (N-alpha-acetyltransferase 15, NatA auxiliary subunit)
- MKI67 (marker of proliferation Ki-67)
- UBAP2L (ubiquitin associated protein 2 like)
- ZNF37A (zinc finger protein 37A)
- ZNF121 (zinc finger protein 121)
- CSE1L (chromosome segregation 1 like)
- AKT3 (AKT serine/threonine kinase 3)
- E2F3 (E2F transcription factor 3)
- EIF4A1 (eukaryotic translation initiation factor 4A1)
- CACNB4 (calcium voltage-gated channel auxiliary subunit beta 4)
- EWSR1 (EWS RNA binding protein 1)
- TMEM117 (transmembrane protein 117)
- LIMS1 (LIM zinc finger domain containing 1)
- CALD1 (caldesmon 1)
- ST6GALNAC3 (ST6 N-acetylgalactosaminide alpha-2,6-sialyltransferase 3)
- GTF2F1 (general transcription factor IIF subunit 1)
- NEDD4 (NEDD4 E3 ubiquitin protein ligase)
- CENPE (centromere protein E)
- WWC2 (WW and C2 domain containing 2)
- KIF1A (kinesin family member 1A)
- RPL4 (ribosomal protein L4)
- TOP1 (DNA topoisomerase I)
- ASPM (assembly factor for spindle microtubules)
- YAP1 (Yes1 associated transcriptional regulator)
- IPO11 (importin 11)
- HNRNPD (heterogeneous nuclear ribonucleoprotein D)
- RSL1D1 (ribosomal L1 domain containing 1)
- FRMD5 (FERM domain containing 5)
- LRRC8D (leucine rich repeat containing 8 VRAC subunit D)
- ALDH7A1 (aldehyde dehydrogenase 7 family member A1)
- TUBB4B (tubulin beta 4B class IVb)

Decreased expression (100):
- ERO1A (endoplasmic reticulum oxidoreductase 1 alpha)
- RBPJ (recombination signal binding protein for immunoglobulin kappa J region)
- UBR5 (ubiquitin protein ligase E3 component n-recognin 5)
- NFIA (nuclear factor I A)
- SEMA3D (semaphorin 3D)
- KTN1 (kinectin 1)
- ZNF608 (zinc finger protein 608)
- JMJD1C (jumonji domain containing 1C)
- NR2F1 (nuclear receptor subfamily 2 group F member 1)
- KMT2C (lysine methyltransferase 2C)
- P4HA1 (prolyl 4-hydroxylase subunit alpha 1)
- PTMA (prothymosin alpha)
- BNIP3 (BCL2 interacting protein 3)
- USP34 (ubiquitin specific peptidase 34)
- COL5A2 (collagen type V alpha 2 chain)
- NPAS3 (neuronal PAS domain protein 3)
- SLC2A3 (solute carrier family 2 member 3)
- NCOR1 (nuclear receptor corepressor 1)
- RPLP1 (ribosomal protein lateral stalk subunit P1)
- DSCAM (DS cell adhesion molecule)
- WSB1 (WD repeat and SOCS box containing 1)
- SMYD3 (SET and MYND domain containing 3)
- VCL (vinculin)
- SETD5 (SET domain containing 5)
- ANKRD12 (ankyrin repeat domain 12)
- GBE1 (1,4-alpha-glucan branching enzyme 1)
- NUP58 (nucleoporin 58)
- MED13 (mediator complex subunit 13)
- HELZ (helicase with zinc finger)
- ELF2 (E74 like ETS transcription factor 2)
- SEPTIN7 (septin 7)
- PIAS2 (protein inhibitor of activated STAT 2)
- ARID4B (AT-rich interaction domain 4B)
- PGK1 (phosphoglycerate kinase 1)
- PDK3 (pyruvate dehydrogenase kinase 3)
- SMARCC1 (SWI/SNF related BAF chromatin remodeling complex subunit C1)
- ATRX (ATRX chromatin remodeler)
- RPS2 (ribosomal protein S2)
- TAF15 (TATA-box binding protein associated factor 15)
- SOX4 (SRY-box transcription factor 4)
- STAT1 (signal transducer and activator of transcription 1)
- UBE2K (ubiquitin conjugating enzyme E2 K)
- TPD52 (tumor protein D52)
- HACE1 (HECT domain and ankyrin repeat containing E3 ubiquitin protein ligase 1)
- LDHA (lactate dehydrogenase A)
- KMT2E (lysine methyltransferase 2E (inactive))
- TNRC6B (trinucleotide repeat containing adaptor 6B)
- NKTR (natural killer cell triggering receptor)
- PRICKLE1 (prickle planar cell polarity protein 1)
- RPS21 (ribosomal protein S21)
- MAP3K2 (mitogen-activated protein kinase kinase kinase 2)
- DDX17 (DEAD-box helicase 17)
- ARID2 (AT-rich interaction domain 2)
- ZNF292 (zinc finger protein 292)
- KIAA1958 (KIAA1958)
- CABIN1 (calcineurin binding protein 1)
- ARHGEF12 (Rho guanine nucleotide exchange factor 12)
- MLLT10 (MLLT10 histone lysine methyltransferase DOT1L cofactor)
- RPS8 (ribosomal protein S8)
- PFKFB4 (6-phosphofructo-2-kinase/fructose-2,6-biphosphatase 4)
- NEBL (nebulette)
- WDR45B (WD repeat domain 45B)
- HNRNPU (heterogeneous nuclear ribonucleoprotein U)
- ZMYND8 (zinc finger MYND-type containing 8)
- PHF21A (PHD finger protein 21A)
- SCD (stearoyl-CoA desaturase)
- XPO1 (exportin 1)
- POFUT4 (protein O-fucosyltransferase 4)
- NGLY1 (N-glycanase 1)
- MAP3K14 (mitogen-activated protein kinase kinase kinase 14)
- KDM2A (lysine demethylase 2A)
- MYO9A (myosin IXA)
- RABGEF1 (RAB guanine nucleotide exchange factor 1)
- ZFP36L1 (ZFP36 like 1 zinc finger CCCH-type)
- EPC1 (enhancer of polycomb 1)
- NR4A3 (nuclear receptor subfamily 4 group A member 3)
- YEATS2 (YEATS domain containing 2)
- HIP1 (huntingtin interacting protein 1)
- MED13L (mediator complex subunit 13L)
- PDE8A (phosphodiesterase 8A)
- CEP95 (centrosomal protein 95)
- ANKHD1 (ankyrin repeat and KH domain containing 1)
- NAP1L1 (nucleosome assembly protein 1 like 1)
- ZNF638 (zinc finger protein 638)
- GYS1 (glycogen synthase 1)
- RPL7 (ribosomal protein L7)
- SET (SET nuclear proto-oncogene)
- KHDRBS1 (KH RNA binding domain containing, signal transduction associated 1)
- RPS6 (ribosomal protein S6)
- CEP350 (centrosomal protein 350)
- PNRC1 (proline rich nuclear receptor coactivator 1)
- ASH1L (ASH1 like histone lysine methyltransferase)
- ZBTB20 (zinc finger and BTB domain containing 20)
- ANKRD36 (ankyrin repeat domain 36)
- SBNO1 (strawberry notch homolog 1)
- BTAF1 (B-TFIID TATA-box binding protein associated factor 1)
- TAOK1 (TAO kinase 1)
- CCDC88A (coiled-coil and HOOK domain protein 88A)
- PARD3 (par-3 family cell polarity regulator)
- BNIP3L (BCL2 interacting protein 3 like)

Set: Docetaxel (Trihydrate)_C-33 A
Docetaxel (Trihydrate) perturbation in C-33 A cell line (Tahoe Therapeutics)
